Organism: Homo sapiens
Source: CM4AI KOLF21J CRISPRi Gene Perturbation Atlas, Harmonizome

Up-regulated genes (237):
ABHD15, ADAMTS18, ADCY4, ADGB, ADGRF5, ADRB2, AHCYL1, AKR1B15, ALDOB, ANXA1, AP3B1, APELA, APOB, APOL6, ARL5C, ART1, ASB17, ASCL5, ASDURF, ATAD5, ATP2A1, B3GAT1, B3GNT3, BDH2, BNC1,
BSX, C19orf12, C9orf152, CA12, CAMK2A, CAPN14, CCDC198, CCDC83, CCDC93, CCKAR, CCNA1, CCNI2, CD96, CDH5, CDNF, CFP, CGGBP1, CHI3L2, CHRDL2, CHRNA1, CIAO3, CIITA, CLDN14, CLDN22, CNTN6,
COG5, CRYGN, CUTC, CXCL13, CXorf58, DEGS2, DGAT2L6, DGKB, DRC10, DUOXA1, DUSP15, ELOA2, ERVFRD-1, FAHD2B, FAM174A, FAM241A, FBLIM1, FCAR, FOXO4, FUBP1, FUT3, GBA3, GLOD5, GOLGA6L7, GP2,
GPR50, GPX5, H1-2, HCRT, HES7, HORMAD1, HOXB3, HSD3B2, ICAM2, IDH2, IFITM10, IL17D, KATNBL1, KCNA7, KCNJ9, KCNQ4, KLF5, KLHL1, KLK6, LAMB4, LCP2, LIN28B, LMO2, LOC122455342, LOXHD1,
LPO, LRRC73, LRRD1, LY6G6C, MAP10, MARCHF11, MDFIC2, MED29, MEPE, MFAP5, MIA, MICA, MNS1, MRPL53, MRPS28, MVP, MYH6, MYL5, NAP1L5, NEK1, NEUROD2, NIFK, NKX6-1, NLRP14, NPFFR1,
NPIPA6, NT5C1A, NWD2, OAS3, OLFML1, OMG, OPN5, OR10H1, OR56A4, OR6J1, OTOF, OTUD6A, PAPOLB, PARP3, PARVG, PASD1, PCDHB10, PGC, PIGZ, PINX1, PIP4P1, PLA2G4E, PLCH2, PLEK2, PLIN4,
PLPP1, PNLIPRP2, PPM1N, PRKCB, PRL, PSAPL1, PSTPIP1, PTGER2, QRFP, RASAL3, RBM24, RHBDD3, RNF113B, RPP40, RPUSD3, S100G, S100P, SACK1F, SAG, SBDS, SELP, SERPINA10, SFXN4, SHISA8, SIGLEC15,
SIGLEC9, SLA, SLC11A1, SLC16A11, SLC16A2, SLC22A1, SLC31A2, SLC35E4, SLC38A8, SLC39A4, SLC5A1, SLCO1C1, SLCO5A1, SMIM31, SNAPC1, SNX21, SOAT2, SOX1, SPATA9, SPMAP2L, SPMIP9, SPRED2, STAB2, STARD6, STING1,
STOML3, SYNE3, SYTL4, TACC1, TBC1D17, TCAP, TGM1, THBS1, TIMELESS, TMC2, TMC8, TMEM132B, TMEM184A, TMEM208, TMIGD2, TPO, TPTE, TRAK1, TRIM56, TRIP4, TRPM5, TSBP1, TSPAN8, TTC7B, TYRP1,
UBE2QL1, VPS35L, WDFY4, WFDC9, WNT9B, ZACN, ZBTB41, ZIM2, ZNF503, ZNF705D, ZNF843, ZSCAN2

Silenced gene: RAB8B
